Organism: Mus musculus
Source: Enrichr library HDSigDB Mouse 2021
Set type: gene signatures collected for Huntington's disease research
Resource: https://www.hdinhd.org/

Genes (136):
- Acot1 (acyl-CoA thioesterase 1)
- Acta2 (actin alpha 2, smooth muscle, aorta)
- Amigo2 (adhesion molecule with Ig like domain 2)
- Angptl1 (angiopoietin-like 1)
- Angptl7 (angiopoietin-like 7)
- Ankrd1 (ankyrin repeat domain 1)
- Antxr1 (anthrax toxin receptor 1)
- Anxa1 (annexin A1)
- Arhgdib (Rho, GDP dissociation inhibitor beta)
- B3galt5 (UDP-Gal:betaGlcNAc beta 1,3-galactosyltransferase, polypeptide 5)
- B4galnt1 (beta-1,4-N-acetyl-galactosaminyl transferase 1)
- Bace2 (beta-site APP-cleaving enzyme 2)
- Bhmt1b (betaine--homocysteine S-methyltransferase 1B)
- Birc7 (baculoviral IAP repeat-containing 7)
- Bst2 (bone marrow stromal cell antigen 2)
- C1qtnf7 (C1q and tumor necrosis factor related protein 7)
- Cacna2d4 (calcium channel, voltage-dependent, alpha 2/delta subunit 4)
- Ccdc85a (coiled-coil domain containing 85A)
- Ccl2 (C-C motif chemokine ligand 2)
- Ccn1 (cellular communication network factor 1)
- Ccne1 (cyclin E1)
- Cdca7 (cell division cycle associated 7)
- Cdcp1 (CUB domain containing protein 1)
- Cdh3 (cadherin 3)
- Cemip (cell migration inducing protein, hyaluronan binding)
- Cfap91 (cilia and flagella associated protein 91)
- Cnn1 (calponin 1)
- Col12a1 (collagen, type XII, alpha 1)
- Col13a1 (collagen, type XIII, alpha 1)
- Cpt1b (carnitine palmitoyltransferase 1b, muscle)
- Crybg1 (crystallin beta-gamma domain containing 1)
- Dapl1 (death associated protein-like 1)
- Ddr2 (discoidin domain receptor family, member 2)
- Disp1 (dispatched RND transporter family member 1)
- Dnaja4 (DnaJ heat shock protein family (Hsp40) member A4)
- Dtl (denticleless E3 ubiquitin protein ligase)
- Efemp1 (epidermal growth factor-containing fibulin-like extracellular matrix protein 1)
- Emilin3 (elastin microfibril interfacer 3)
- Erp27 (endoplasmic reticulum protein 27)
- F13a1 (coagulation factor XIII, A1 subunit)
- F2rl2 (coagulation factor II thrombin receptor like 2)
- Fam20a (FAM20A, golgi associated secretory pathway pseudokinase)
- Fbn2 (fibrillin 2)
- Fmn1 (formin 1)
- Frem2 (Fras1 related extracellular matrix protein 2)
- Galnt6 (polypeptide N-acetylgalactosaminyltransferase 6)
- Gbp2b (guanylate binding protein 2b)
- Gfra2 (glial cell line derived neurotrophic factor family receptor alpha 2)
- Gpr18 (G protein-coupled receptor 18)
- Gpr19 (G protein-coupled receptor 19)
- Grpr (gastrin releasing peptide receptor)
- Gsg1l (GSG1-like)
- Hecw1 (HECT, C2 and WW domain containing E3 ubiquitin protein ligase 1)
- Hsd17b2 (hydroxysteroid (17-beta) dehydrogenase 2)
- Hspa1a (heat shock protein family A (Hsp70) member 1A)
- Hspa1b (heat shock protein family A (Hsp70) member 1B)
- Ifit3 (interferon-induced protein with tetratricopeptide repeats 3)
- Ifitm1 (interferon induced transmembrane protein 1)
- Ifitm2 (interferon induced transmembrane protein 2)
- Il7r (interleukin 7 receptor)
- Inava (innate immunity activator)
- Iqcn (IQ motif containing N)
- Irf4 (interferon regulatory factor 4)
- Itga4 (integrin alpha 4)
- Kcnh1 (potassium voltage-gated channel, subfamily H (eag-related), member 1)
- Klhl14 (kelch-like 14)
- L1cam (L1 cell adhesion molecule)
- Lef1 (lymphoid enhancer binding factor 1)
- Lpl (lipoprotein lipase)
- Lrrtm4 (leucine rich repeat transmembrane neuronal 4)
- Lrtm2 (leucine-rich repeats and transmembrane domains 2)
- Lum (lumican)
- Mab21l1 (mab-21-like 1)
- Mchr1 (melanin-concentrating hormone receptor 1)
- Mcm10 (minichromosome maintenance 10 replication initiation factor)
- Mlph (melanophilin)
- Moxd1 (monooxygenase, DBH-like 1)
- Mtmr11 (myotubularin related protein 11)
- Mybpc2 (myosin binding protein C, fast-type)
- Mylk (myosin, light polypeptide kinase)
- Ndst3 (N-deacetylase/N-sulfotransferase (heparan glucosaminyl) 3)
- Niban1 (niban apoptosis regulator 1)
- Nid1 (nidogen 1)
- Nuak1 (NUAK family, SNF1-like kinase, 1)
- Nxph2 (neurexophilin 2)
- Oaf (out at first homolog)
- Orc1 (origin recognition complex, subunit 1)
- Osmr (oncostatin M receptor)
- Pax5 (paired box 5)
- Pcdha6 (protocadherin alpha 6)
- Pcdha8 (protocadherin alpha 8)
- Pcdha9 (protocadherin alpha 9)
- Pigbos1 (Pigb opposite strand 1)
- Pipox (pipecolic acid oxidase)
- Plxna4 (plexin A4)
- Pmel (premelanosome protein)
- Prim1 (DNA primase, p49 subunit)
- Prkch (protein kinase C, eta)
- Prss33 (serine protease 33)
- Psmb8 (proteasome (prosome, macropain) subunit, beta type 8 (large multifunctional peptidase 7))
- Ptn (pleiotrophin)
- Ptprb (protein tyrosine phosphatase receptor type B)
- Ptprj (protein tyrosine phosphatase receptor type J)
- Rarres2 (retinoic acid receptor responder (tazarotene induced) 2)
- Rassf2 (Ras association (RalGDS/AF-6) domain family member 2)
- Rcsd1 (RCSD domain containing 1)
- Reln (reelin)
- Rgs20 (regulator of G-protein signaling 20)
- Rlbp1 (retinaldehyde binding protein 1)
- Rmi2 (RecQ mediated genome instability 2)
- Ror2 (receptor tyrosine kinase-like orphan receptor 2)
- Ryr3 (ryanodine receptor 3)
- S100a11 (S100 calcium binding protein A11)
- Sertad4 (SERTA domain containing 4)
- Shfl (shiftless antiviral inhibitor of ribosomal frameshifting)
- Shisa9 (shisa family member 9)
- Shmt1 (serine hydroxymethyltransferase 1 (soluble))
- Slc4a8 (solute carrier family 4 (anion exchanger), member 8)
- Slc5a12 (solute carrier family 5 (sodium/glucose cotransporter), member 12)
- Slc7a7 (solute carrier family 7 (cationic amino acid transporter, y+ system), member 7)
- Slitrk6 (SLIT and NTRK-like family, member 6)
- Smim11 (small integral membrane protein 11)
- Socs2 (suppressor of cytokine signaling 2)
- Specc1 (sperm antigen with calponin homology and coiled-coil domains 1)
- Sptbn5 (spectrin beta, non-erythrocytic 5)
- St3gal1 (ST3 beta-galactoside alpha-2,3-sialyltransferase 1)
- Syne2 (spectrin repeat containing, nuclear envelope 2)
- Tagln (transgelin)
- Tbx3 (T-box 3)
- Tgm2 (transglutaminase 2, C polypeptide)
- Tmem150c (transmembrane protein 150C)
- Tmem163 (transmembrane protein 163)
- Tnc (tenascin C)
- Tnfrsf11b (tumor necrosis factor receptor superfamily, member 11b (osteoprotegerin))
- Tnfrsf9 (tumor necrosis factor receptor superfamily, member 9)
- Wnk4 (WNK lysine deficient protein kinase 4)

Gene list: Genes Up-Regulated In NPCs After HTT Knock Down GSE118088
Study: GSE118088
